CPC015 PHH 24H-dactinomycin-10.0
Homo sapiens, Enrichr library LINCS L1000 Chem Pert

Set type: genes differentially expressed after treatment with a drug or compound
Resource: https://clue.io/

Up-regulated or higher (93):
ABCE1, ABHD2, ADAM10, ADAMTS8, ADRB3, ADSS2, AFF1, AK2, AKAP13, ANK1, ANXA2P2, APOA1, ARHGAP26, ARSD, ATP2B3, ATXN1, BBIP1, BNIP3L, CACNA1I, CALU, CAPG, CAV1, CCN2, CD164, CD40,
CDC14B, CDH4, CEBPB, CHCHD7, CLN5, CTBP2, CXXC1, CYB561, CYP2R1, CYP4F11, DKK3, DTX2P1-UPK3BP1-PMS2P11, DUSP7, ECPAS, ENDOU, EPS8, F7, FAM153A, FAM234B, FAM53B, GMDS, HS6ST1, HTR3A, ID4, IDH1,
IDH2, IDH3A, IL1R1, ITGA5, ITGA6, ITPR1, KIAA0319L, KIAA0509, KIAA0513, KIF14, KLHL20, KRT5, L1TD1, LETM1, LOX, MAP4K1, MARF1, MIS18A, MYO9B, NET1, NOX4, NPBWR2, NPFFR1, NR0B1, NR4A3,
NRSN2, NRTN, NUCB1, OPRM1, P2RY14, P2RY2, PLEKHH3, PPP1R7, PROM1, RAB3GAP2, RBCK1, RPP38, RREB1, SCYL3, SOX11, TEAD3, TMT1A, WWC2

Down-regulated or lower (100):
HEXB, CEP85, ZDHHC6, ASCL1, KIF5C, HNF4A, ZNF821, DPYD, HLTF, PSMD2, FAM163A, CDKN2A, IGF1R, SCP2, CNTN2, AIM2, CEP57, CA5A, BNC2, BMP7, PLOD3, ATXN10, RHOA, NDUFS3, ZNF83,
CDK1, CD8B, CIAO3, ADD3, ERBB2, CGGBP1, RETREG2, APOB, CNPPD1, ALDOB, TNFRSF4, GFRA2, DHRS2, FAM131B, CAPZB, CREB1, AGO2, IFNA2, IDH2, CACYBP, CPA2, EPB41L2, ASGR2, PAPPA2, NOP14-AS1,
DYRK1B, HHEX, FAM120A, PLS1, DOCK6, HLF, ACTB, OXA1L, ANXA11, CD209, PIGF, ARTN, ERAP1, PAK6, TP53BP1, GPD2, PSMC6, GTF2H2B, EML3, CRB1, OSGIN1, NREP, CENPC, AKTIP, AURKA,
GPAA1, STAT5B, TPI1, CA5BP1, ENTPD4, COLGALT2, ARID4B, CCDC144A, POP4, HFE, CETN3, GRTP1, CEP170, CADM3, JADE2, CFAP410, GRN, ERGIC3, CLDND1, SGF29, GABRA4, CD79B, SYNGR3, ZNF862, HOOK1
